# CPC006 PC3 24H-cot-10b-44.4

Organism: Homo sapiens
Source: Enrichr library LINCS L1000 Chem Pert
Set type: genes differentially expressed after treatment with a drug or compound
Resource: https://clue.io/

Up-regulated or higher (147):
BAP1, NSUN5, CCDC25, CT62, NOSIP, CCDC106, HDC, HUS1, ERG, ATP5F1D, C1QA, CALM3, DCAF11, GZMA, IL16, HIGD2A, PKP3, PRKAG2, PHKB, RHOV, CCDC86, CHMP4A, HSD17B11, DNAH9, DCAF10,
HPRT1, CAV2, CBLL1, EPOR, GTF2H2B, CEP104, DPM2, ANXA4, FLT1, PNP, HIGD1B, DR1, HNF4A, CACNA1D, DSC2, CASP1, LAP3, PTPRC, DICER1, ARHGEF6, NVL, TAF4, CCL25, UBE2C, IDUA,
CCND2, FSCN1, ALDH3A2, IGHM, ESR1, AP2S1, UGDH, COL1A1, ASRGL1, ZNF821, ALDH18A1, PGRMC1, RAP1GAP, CRKL, ATG9A, TG, CA14, HFE, CASP10, CHRNA9, ALDH1L1, HSPH1, SDHAF3, EZH1, COLGALT2,
MNAT1, ATP13A1, CCNA2, ADCYAP1, ARID1A, ZNF83, NUDT7, CACYBP, GPR107, EPB41L3, BCL7C, C2CD5, TRIM13, SYK, TAF1D, BTF3P11, RFC5, EPS8L1, ST3GAL6, TAF1A, CALR, DPT, PTK2B, CYP2W1, GOLGA1,
CTBP1, FOXRED2, ADH5, DHTKD1, XPNPEP2, ATP2A3, ACO2, HNF4G, BEX4, TANK, IKZF1, CEP76, ITGB3, JPT2, AKR1C2, DNMT3L, F3, AGO2, NOTCH1, DYNC2LI1, VWA7, CHEK1, BCL6, CYP1A2, G6PC2,
CDH3, C5, RPA2, NR2F6, MAIP1, APOE, CDC42EP1, CLTA, CACNG5, BCL10, ANP32A, PAX4, EHD1, FOSL2, CHRM3, TMEM177, CXCL10, ATXN10, RAD50, AK2, EP400, REG1CP

Down-regulated or lower (212):
EIF2B1, GMPR2, KIFBP, PTPN21, GPATCH3, EVA1B, GABRG2, ALPK3, ZC2HC1C, EXOSC4, BIN1, ENOPH1, NUP133, COL5A1, ATP6V0A2, EIF4G1, DNAJC6, JADE2, GFI1B, PAICS, ACTB, SMNDC1, TMEM8B, FOXK2, PCM1,
TIMM9, STAT5B, CCL5, OXCT1, ESRRA, CHST3, FUBP1, ARL1, AGGF1, CHIC2, WASF3, CDC14A, MYL9, CDKL5, DBN1, ADAM5, ABCC6, CD7, ASB1, HLA-DMA, CDK12, PSME2, ARMC9, GBP1, FGF18,
RPN1, FGFR2, FAM149B1, ARHGAP1, CASP10, EED, LINC00652, HFE, MAPKAPK2, C2, ANKRD27, CAPNS1, KCNK15, CD164, DAXX, ATXN7L1, BBLN, SATB1, ADCY1, CLN5, AMD1, FCAR, ALAD, RASA1, CD47,
NFIB, LINC01565, RXYLT1, CAMLG, B3GALT1, GPR161, DTNA, HMGCS1, LOC644450, HCN2, MAB21L4, COASY, GK, CETP, APPBP2, LINC01558, C2CD2, CACNA1I, BTN3A1, FBXO11, CSGALNACT2, CADM3, CTTN, PMS2P5, H2AC8,
ABCD1, CNPY2, LHCGR, CACNB1, CCNF, GUCY1A2, CCNK, H2AC4, ARPC5, SLF2, PEX11A, DDR1, LYRM1, DDOST, TRIM2, LRRC41, SCRN1, EXOSC2, AAGAB, AURKA, DICER1, NRAS, FLNB, H2AC6, MAP2K7,
AIRE, COL4A6, CD86, IREB2, CDC16, EGFR, BLMH, ATP8B4, FRAT2, COPZ1, GMIP, ATP6V1D, ADK, CPNE6, MPP3, H2AZ2, DUSP3, BPI, NPRL3, IKBKE, CALD1, CLDN9, CD84, CASK, GPX7,
ACSBG1, LAMP5, EIF2B3, NENF, RETREG1, HIF1AN, ITGA8, ADCK2, ASTN1, ATF1, ARHGEF40, BDH1, ARSB, GRK3, FRAT1, CLINT1, CES3, ACTR5, B4GALT7, FERMT2, LSR, ARHGDIB, HROB, CD8B, GUCA2B,
CDC123, PRPF18, ADGRL4, CTNNA1, DEGS1, TARBP1, GTF2A1, ARHGAP25, BAIAP2, BHLHE40, ANKLE2, CDH18, AMH, KIF14, ANKHD1, CTSE, CNOT4, DLEC1, CCT3, CROCCP3, ITGB5, GABPB1, HNRNPH3, BCL6, ADAM22,
FOXG1, CAPRIN1, ATP5MJ, ARMC8, CNIH1, FOLH1, TIMM17B, BAD, AMACR, RUVBL1, ALG12, ADGRB3
